Set: LJP007 HCC515 24H-INK-128-0.12
Species: Homo sapiens
Database: Enrichr library LINCS L1000 Chem Pert
Set type: genes differentially expressed after treatment with a drug or compound
Resource: https://clue.io/

Up-regulated or higher (71):
HNMT, ZNF91, GRN, PRUNE2, PGGHG, CITED2, SYT1, MCTP1, PAPSS2, ALCAM, PDK4, DUSP6, MARCKS, VAT1, H2BC5, ITGBL1, MAP2K5, SLC17A3, LTA4H, AMIGO2, SHC1, NEAT1, LEPROT, CCNG2, BEX1,
FOXO3, CTSA, OSBPL8, PDZK1IP1, TPP1, SEL1L3, SNHG32, CCDC92, RBM47, MDFIC, ENPP4, RETREG2, GNPTAB, EVI2B, SERINC3, CIRBP, H2BC12L, PROS1, CRISP3, P4HTM, SULT1C2, TRD, H2AC6, SLC39A8, TFEC,
SORBS3, LDOC1, MFAP2, PIK3IP1, GAS6, CREBL2, GPATCH8, HTATIP2, GALC, MMP14, MTA1, SLC35A3, NNMT, VCAM1, GNS, VNN1, MARCHF6, TSPAN4, NUPR1, IGF1R, TSC22D3

Down-regulated or lower (71):
ACOT9, ALOX5, ATF3, ATP1B3, CADM1, CCDC86, CCL2, COL6A2, CXCL8, CYCS, DDIT4, EFEMP1, ELOVL2, FABP5, FABP7, FGFBP1, FH, GEM, GFAP, GINS2, GSTM3, GYG1, HNRNPL, HSPA14, IGFBP3,
IGHM, ITM2A, KPNA2, KRT13, KRT19, LRRN3, LTF, MATN2, MBD2, ME2, MMP12, MOXD1, MPC1, MRPL12, MYBPC1, MYCBP, NES, PBK, PCDH9, PDLIM3, PLA2G2A, PNP, POLE2, PRMT1, PSD3,
PTPRZ1, RFC3, RGS2, RPS6KA1, RRM2, RUBCNL, S100A4, S100B, SCRG1, SERPINA3, SLC39A4, SLC5A6, SORL1, STIP1, SYNM, TCL1A, TF, TUBB2A, TUBG1, UBE2S, UCHL3
